Organism: Homo sapiens
Source: Harmonizome dataset Tahoe Therapeutics Tahoe 100M Perturbation Atlas
Set type: drug perturbation
Association: gene-drug perturbation associations by differential expression of gene following drug perturbation
Measurement: gene expression by RNA-seq

Increased expression (100):
- NKD1 (NKD inhibitor of Wnt signaling pathway 1)
- ROBO2 (roundabout guidance receptor 2)
- WWOX (WW domain containing oxidoreductase)
- IMMP2L (inner mitochondrial membrane peptidase subunit 2)
- HNRNPA2B1 (heterogeneous nuclear ribonucleoprotein A2/B1)
- PTPRN2 (protein tyrosine phosphatase receptor type N2)
- RAD51B (RAD51 paralog B)
- PTPN14 (protein tyrosine phosphatase non-receptor type 14)
- MGAT5 (alpha-1,6-mannosylglycoprotein 6-beta-N-acetylglucosaminyltransferase)
- PDE4D (phosphodiesterase 4D)
- FHIT (fragile histidine triad diadenosine triphosphatase)
- LRMDA (leucine rich melanocyte differentiation associated)
- GBE1 (1,4-alpha-glucan branching enzyme 1)
- OXR1 (oxidation resistance 1)
- SLC2A3 (solute carrier family 2 member 3)
- RPS3 (ribosomal protein S3)
- HNRNPA1 (heterogeneous nuclear ribonucleoprotein A1)
- EXOC4 (exocyst complex component 4)
- TNS3 (tensin 3)
- SPATA13 (spermatogenesis associated 13)
- IGF1R (insulin like growth factor 1 receptor)
- DCBLD2 (discoidin, CUB and LCCL domain containing 2)
- DST (dystonin)
- RUNX1 (RUNX family transcription factor 1)
- HDAC4 (histone deacetylase 4)
- HSPA8 (heat shock protein family A (Hsp70) member 8)
- RPL14 (ribosomal protein L14)
- DNAH14 (dynein axonemal heavy chain 14)
- AOPEP (aminopeptidase O (putative))
- MYCBP2 (MYC binding protein 2)
- DDX17 (DEAD-box helicase 17)
- KIZ (kizuna centrosomal protein)
- CDH13 (cadherin 13)
- FNIP1 (folliculin interacting protein 1)
- BACE2 (beta-secretase 2)
- KRT5 (keratin 5)
- CTNNB1 (catenin beta 1)
- NAV2 (neuron navigator 2)
- SYK (spleen associated tyrosine kinase)
- RERE (arginine-glutamic acid dipeptide repeats)
- PCLO (piccolo presynaptic cytomatrix protein)
- RPL4 (ribosomal protein L4)
- PRELID2 (PRELI domain containing 2)
- KLF6 (KLF transcription factor 6)
- MAML2 (mastermind like transcriptional coactivator 2)
- DIAPH2 (diaphanous related formin 2)
- SEMA3A (semaphorin 3A)
- TBC1D5 (TBC1 domain family member 5)
- ARHGAP9 (Rho GTPase activating protein 9)
- LPP (LIM domain containing preferred translocation partner in lipoma)
- ASAP1 (ArfGAP with SH3 domain, ankyrin repeat and PH domain 1)
- FYN (FYN proto-oncogene, Src family tyrosine kinase)
- NUDT4 (nudix hydrolase 4)
- ZBTB20 (zinc finger and BTB domain containing 20)
- DSPP (dentin sialophosphoprotein)
- KDM7A (lysine demethylase 7A)
- MYO1D (myosin ID)
- NPM1 (nucleophosmin 1)
- KLF12 (KLF transcription factor 12)
- PCDH9 (protocadherin 9)
- BHLHE40 (basic helix-loop-helix family member e40)
- SNTB1 (syntrophin beta 1)
- ACTN4 (actinin alpha 4)
- SLC5A3 (solute carrier family 5 member 3)
- TMEM163 (transmembrane protein 163)
- SMYD3 (SET and MYND domain containing 3)
- FRMD5 (FERM domain containing 5)
- FHIP1A (FHF complex subunit HOOK interacting protein 1A)
- RPS4X (ribosomal protein S4 X-linked)
- PHF3 (PHD finger protein 3)
- NPAS3 (neuronal PAS domain protein 3)
- RABGAP1L (RAB GTPase activating protein 1 like)
- RPL13A (ribosomal protein L13a)
- SERINC1 (serine incorporator 1)
- ATXN1 (ataxin 1)
- CTSB (cathepsin B)
- AHNAK (AHNAK nucleoprotein)
- PCCA (propionyl-CoA carboxylase subunit alpha)
- CTDSPL (CTD small phosphatase like)
- EIF3A (eukaryotic translation initiation factor 3 subunit A)
- AXIN2 (axin 2)
- SEPTIN9 (septin 9)
- CEP112 (centrosomal protein 112)
- CNKSR3 (CNKSR family member 3)
- VOPP1 (VOPP1 WW domain binding protein)
- ZNF292 (zinc finger protein 292)
- DYNC1H1 (dynein cytoplasmic 1 heavy chain 1)
- SPTBN1 (spectrin beta, non-erythrocytic 1)
- UTRN (utrophin)
- CDC42BPA (CDC42 binding protein kinase alpha)
- SCN5A (sodium voltage-gated channel alpha subunit 5)
- CCSER1 (coiled-coil serine rich protein 1)
- HNRNPU (heterogeneous nuclear ribonucleoprotein U)
- MSI2 (musashi RNA binding protein 2)
- SUPT3H (SPT3 homolog, SAGA and STAGA complex component)
- HNRNPM (heterogeneous nuclear ribonucleoprotein M)
- CD46 (CD46 molecule)
- SDK1 (sidekick cell adhesion molecule 1)
- SAMD4A (sterile alpha motif domain containing 4A)
- VPS13C (vacuolar protein sorting 13 homolog C)

Decreased expression (100):
GAPDH PHLDA1 HSP90B1 SERPINE1 TMSB10 EGR1 PABPC1 P4HB PKM GLG1 TOP2A HMGA1 POLR2A IARS1 SLC38A2 ARF4 EEF2 PIBF1 EIF1 MORF4L2 PFN1 MKI67 ENO1 ANLN SEC31A
HSP90AA1 GMDS SETD5 MED13 ANXA2 HM13 GARS1 COG5 TPM4 SMC4 EMP1 LOC112694756 USP34 ACTR2 TPX2 DIAPH3 DCAF7 ARL6IP1 S100A10 WNK1 RPL7A ASNS ARIH1 SLC38A1 TMEM123
NCEH1 TPT1 YWHAZ RPS5 TARS1 ANKHD1 ACTG1 GOLGA4 ZNF207 RPS24 VDAC1 CBFB TMEM41B MARK3 FUT8 CSNK1A1 MON2 BLZF1 TUBA1B ESYT2 ERBIN SLC7A11 NIPBL CHCHD2 CARS1
RPL3 PDIA3 STAU1 YARS1 TAF1D FOS TPI1 H3-3B WASF2 ITGA6 MIS18BP1 CKAP2 MRPS6 ITGB4 FLNB KIF4A HSPA9 PTPN12 RPLP1 NUFIP2 NUCKS1 INTS6 TXNIP PIK3C2A EFNB2

Gene set: Larotrectinib sulfate_SW480
Larotrectinib sulfate perturbation in SW480 cell line (Tahoe Therapeutics)
